Gene list: sulfamerazine-2181
Species: Homo sapiens
Database: Harmonizome dataset CMAP Signatures of Differentially Expressed Genes for Small Molecules
Set type: small molecule perturbation
Association: gene-small molecule associations by differential expression of gene following small molecule perturbation
Measurement: gene expression by microarray

Increased expression (97):
ACYP1, AKAP13, ALDOB, ANGEL2, ATP9B, BIRC3, BMP1, BRF1, CAT, CBX8, CD22, CD79A, CD84, CDK5R1, CFAP70, CLTA, CMTR1, CNOT9, COLQ, COPG2IT1, CTSZ, CUBN, CYP4F12, DHRS7, DLGAP4,
DOK5, DRC9, DSPP, DTX2, EDRF1, EML2, FAM171A1, FGFBP1, FMO5, FOXG1, FZD3, GAS6, GCFC2, GGA3, GLRA1, GPLD1, GRIP2, HFE, HOXA10, IDH3G, IDS, KCTD17, KIAA0040, KIF5A, LAMP1,
LMF1, MAGOH2P, MAL, MBL1P, MID2, MTCL2, MUC8, MYH14, NR6A1, NUDT7, PAIP2B, PAX2, PCOTH, PDGFRL, PDLIM5, PGAP3, PKD1, POFUT1, PPP1R12B, PRDX2, PRODH2, RBMS3, RGS12, RHAG, RHOD,
RPL23AP32, RTEL1, SCN11A, SDHB, SIPA1L1, SIRPA, SLC16A4, SLC25A23, SLC45A2, SNCA, SPTB, STOML1, TFF2, TPM1, TSPAN4, UROD, USP53, WWOX, XRCC4, ZBTB16, ZMIZ2, ZNF335

Decreased expression (99):
ZNF480 TMEM177 LY6E ZNF43 FSTL3 PMFBP1 CEP170B H2AC13 LTC4S SGPP1 WASF3 ZNF668 RRS1 KIR2DS1 FMOD EEF1A2 RBM42 RNF121 TSPAN5 TWSG1 PRSS12 PYHIN1 UCN ARID5A PIM2
MAGEF1 PROCR SAMD9 MUC3A PPFIA4 PNOC SOX12 CLSPN IQCC ACADS CAMK4 DOK3 ITGB7 CPSF7 ZDHHC14 COQ6 POM121 PLP1 PLCB3 TMEM242 STX17 TICAM1 ZBED8 EXOC6B SPINT1
H2BC10 PHC1 LAX1 PRICKLE3 EPHA4 EXOSC1 RFPL3 GPR27 BTBD8 NOL10 TRAF2 LINC03124 TBX19 TESK1 PAQR6 ZNF862 EDEM2 WDCP BSCL2 KRT8P12 CERT1 NIPAL2 TPM3 PGP CES3
RETN ZBTB22 NSUN3 ALS2CL H2AC25 ADGRE3 CD300C CORT XAB2 TAF15 CRYL1 CIDEC IRF7 SNAI1 GPRIN2 PRR14L SPATA1 ATP8B2 MOCS3 IFIT2 ACP3 IL22 HAAO SLC35F6
